Silenced gene: AGO4
Species: Homo sapiens
Database: CM4AI KOLF21J CRISPRi Gene Perturbation Atlas, Harmonizome

Up-regulated genes (236):
ABCA6, ACRV1, ADAMTS14, ADH1B, AGXT2, AIFM3, AIPL1, AKR1C2, AMIGO1, AMPH, ANGPTL6, ANGPTL8, ANKRD30B, APOA2, APOBEC4, ARPP21, ARSF, ASIC4, ATP4B, ATP5F1B, B4GALNT1, BCL2, BCL2L15, CA5A, CACNA1S,
CACNG3, CAGE1, CASQ2, CCDC116, CCDC124, CCDC197, CCNT1, CD209, CD27, CHAT, CHRNA1, CIITA, CIMAP1A, CKB, CLK2, CNTNAP4, COX6A2, CPB1, CSAG1, CTRB2, CYB5A, DCST1, DKK4, DNAJC13, DNM3,
EBI3, EFCC1, EIF2S2, ELF5, EMP1, EPX, ESAM, FAM221B, FAM228A, FBXL3, FBXW4, FCHSD2, FGF2, FGF3, FREY1, FSCN1, FXYD6, G6PC1, GAL3ST2, GALNT15, GALP, GALR3, GARIN4, GAS2L1, GJB5,
GML, GOLGA6B, GOLGA6D, GOLGA8K, GPR62, GRHL3, GSDMA, HLX, HORMAD1, HSD11B2, HSD17B13, HTRA4, IGIP, IL19, IQSEC2, IRS1, IRX5, ISX, JADE3, KANK1, KASH5, KBTBD8, KCNA6, KIF9, KLF1,
KLK6, KRT86, KRTAP5-11, L3MBTL4, LOC107986837, LOC114841035, LORICRIN, LPA, LRRC41, LRRC46, LRRIQ3, LRTM3, MAB21L1, MAEL, MAG, MAGEB3, MED29, MEIOSIN, MFAP5, MGA, MIMS1, MOBP, MR1, MROH2A, MRPS15,
MRPS2, MS4A4E, MTMR2, MYF5, MYH4, MYL9, MYOC, NANOS2, NDP, NFATC3, NINL, NLRP6, NR1I3, NRN1, NRSN1, NWD2, OIT3, OLFM4, OPRL1, OR2AT4, OR52K1, OR9Q1, PADI1, PAK1IP1, PCDH8,
PDIK1L, PEF1, PHF24, PLA2G4E, PLVAP, PNLIPRP3, POU4F1, POU4F2, PPP2R3C, PRB1, PRG3, PSG3, PSMB10, PSMB9, PTPN22, RCOR3, RHOJ, ROPN1L, RS1, RSPH1, S100G, S1PR1, SACK1A, SBSN, SCGB2B2,
SERPINB3, SERPINC1, SERPINH1, SEZ6L, SH3BP1, SI, SIDT1, SIRPB2, SLC10A5, SLC19A2, SLC36A3, SLC4A1, SLC52A1, SLC5A9, SLC6A2, SLC6A3, SMIM17, SMIM38, SNAPC4, SNAPIN, SPATA46, SPEF1, SRGN, SSUH2, SYCP3,
SYTL4, TBC1D26, TBXT, TCEAL9, TCP11, TEKTIP1, TEX55, TH, THBD, TIMD4, TLR1, TLR6, TMBIM6, TMEM176A, TMEM255A, TMIGD2, TMSB10, TNFAIP3, TNS3, TRIM10, TRIM31, TRIM60, TRIM74, TSG101, TSPAN19,
TTC9B, TUBA8, UBA7, UCP1, VAV1, VXN, WWC1, ZGPAT, ZMYND12, ZNF525, ZNF648
